Set: (R)-Verapamil (hydrochloride)_SHP-77
Species: Homo sapiens
Database: Harmonizome dataset Tahoe Therapeutics Tahoe 100M Perturbation Atlas
Description: (R)-Verapamil (hydrochloride) perturbation in SHP-77 cell line (Tahoe Therapeutics)
Set type: drug perturbation
Association: gene-drug perturbation associations by differential expression of gene following drug perturbation
Measurement: gene expression by RNA-seq

Increased expression (100):
- NR3C1 (nuclear receptor subfamily 3 group C member 1)
- SNAP25 (synaptosome associated protein 25)
- ASPH (aspartate beta-hydroxylase)
- AHR (aryl hydrocarbon receptor)
- FNDC3A (fibronectin type III domain containing 3A)
- SMOC1 (SPARC related modular calcium binding 1)
- TTC19 (tetratricopeptide repeat domain 19)
- DHRS3 (dehydrogenase/reductase 3)
- SIK2 (salt inducible kinase 2)
- SMAD3 (SMAD family member 3)
- FLNB (filamin B)
- RNASE12 (ribonuclease A family member 12 (inactive))
- HIVEP2 (HIVEP zinc finger 2)
- CTNNB1 (catenin beta 1)
- MSN (moesin)
- PCBP2 (poly(rC) binding protein 2)
- MBNL1 (muscleblind like splicing regulator 1)
- CD55 (CD55 molecule (Cromer blood group))
- IRS2 (insulin receptor substrate 2)
- RUNX1 (RUNX family transcription factor 1)
- SLC38A2 (solute carrier family 38 member 2)
- INHBA (inhibin subunit beta A)
- MYH9 (myosin heavy chain 9)
- DCBLD2 (discoidin, CUB and LCCL domain containing 2)
- UBE2QL1 (ubiquitin conjugating enzyme E2 QL1)
- PCM1 (pericentriolar material 1)
- KMT2E (lysine methyltransferase 2E (inactive))
- ANKH (ANKH inorganic pyrophosphate transport regulator)
- AKAP9 (A-kinase anchoring protein 9)
- RPS4X (ribosomal protein S4 X-linked)
- DUSP10 (dual specificity phosphatase 10)
- EP400 (E1A binding protein p400)
- LPP (LIM domain containing preferred translocation partner in lipoma)
- AOPEP (aminopeptidase O (putative))
- BIRC6 (baculoviral IAP repeat containing 6)
- TEAD1 (TEA domain transcription factor 1)
- ADARB1 (adenosine deaminase RNA specific B1)
- VEGFA (vascular endothelial growth factor A)
- HUWE1 (HECT, UBA and WWE domain containing E3 ubiquitin protein ligase 1)
- CTBP2 (C-terminal binding protein 2)
- ERRFI1 (ERBB receptor feedback inhibitor 1)
- ASCL1 (achaete-scute family bHLH transcription factor 1)
- AGAP1 (ArfGAP with GTPase domain, ankyrin repeat and PH domain 1)
- RARB (retinoic acid receptor beta)
- LRRTM4 (leucine rich repeat transmembrane neuronal 4)
- SPTBN1 (spectrin beta, non-erythrocytic 1)
- MPRIP (myosin phosphatase Rho interacting protein)
- MAP4K4 (mitogen-activated protein kinase kinase kinase kinase 4)
- HYOU1 (hypoxia up-regulated 1)
- PDE4D (phosphodiesterase 4D)
- ZFHX3 (zinc finger homeobox 3)
- BTAF1 (B-TFIID TATA-box binding protein associated factor 1)
- EXT1 (exostosin glycosyltransferase 1)
- DIDO1 (death inducer-obliterator 1)
- EZR (ezrin)
- NDRG1 (N-myc downstream regulated 1)
- NEDD4L (NEDD4 like E3 ubiquitin protein ligase)
- PDK4 (pyruvate dehydrogenase kinase 4)
- KMT2D (lysine methyltransferase 2D)
- TOX3 (TOX high mobility group box family member 3)
- TUFT1 (tuftelin 1)
- ELF3 (E74 like ETS transcription factor 3)
- PRKAR1A (protein kinase cAMP-dependent type I regulatory subunit alpha)
- BDKRB2 (bradykinin receptor B2)
- ANKRD36C (ankyrin repeat domain 36C)
- TIMP2 (TIMP metallopeptidase inhibitor 2)
- TGFA (transforming growth factor alpha)
- EHBP1 (EH domain binding protein 1)
- POLE (DNA polymerase epsilon, catalytic subunit)
- FNDC3B (fibronectin type III domain containing 3B)
- LOXL2 (lysyl oxidase like 2)
- CABIN1 (calcineurin binding protein 1)
- UPF2 (UPF2 regulator of nonsense mediated mRNA decay)
- DOCK5 (dedicator of cytokinesis 5)
- BAZ1B (bromodomain adjacent to zinc finger domain 1B)
- MYOF (myoferlin)
- KLF7 (KLF transcription factor 7)
- ADSS2 (adenylosuccinate synthase 2)
- ARGLU1 (arginine and glutamate rich 1)
- TNRC6C (trinucleotide repeat containing adaptor 6C)
- SVIL (supervillin)
- HSPH1 (heat shock protein family H (Hsp110) member 1)
- ABCC4 (ATP binding cassette subfamily C member 4 (PEL blood group))
- TPP2 (tripeptidyl peptidase 2)
- CDC42BPA (CDC42 binding protein kinase alpha)
- SQSTM1 (sequestosome 1)
- SEPTIN9 (septin 9)
- NR4A3 (nuclear receptor subfamily 4 group A member 3)
- TRA2B (transformer 2 beta homolog)
- CRIM1 (cysteine rich transmembrane BMP regulator 1)
- FAM135A (family with sequence similarity 135 member A)
- NSUN6 (NOP2/Sun RNA methyltransferase 6)
- ZZZ3 (zinc finger ZZ-type containing 3)
- LRP5 (LDL receptor related protein 5)
- ARFGAP1 (ARF GTPase activating protein 1)
- AHDC1 (AT-hook DNA binding motif containing 1)
- GPCPD1 (glycerophosphocholine phosphodiesterase 1)
- IVNS1ABP (influenza virus NS1A binding protein)
- DGKD (diacylglycerol kinase delta)
- MEF2D (myocyte enhancer factor 2D)

Decreased expression (100):
NALF1, GPC6, NRG1, SNTG1, PTMA, KCND2, HSP90B1, ADARB2, ENO1, NKAIN2, RIMS2, MAP1B, KCNB2, ESRRG, PEG10, HSPA5, ADGRL2, PDE10A, GPC5, CALCA, RIT2, GRIK1, ROBO1, IGFBP5, TSHZ2,
CACNA1A, MYCBP2, SYT1, ZBTB20, STAT1, SMYD3, TMSB4X, RORA, CNKSR3, SGIP1, FOXC1, PCSK1, GNAS, GAPDH, DGKB, ACTG1, PDIA3, HNRNPU, ST18, BACE2, ARB2A, CAMK1D, TAX1BP1, KIF26B, DTNA,
TPM4, RIGI, EPHA6, SINHCAF, TPD52, GNL3L, LOC112694756, FAAH2, KCTD8, EIF2AK2, ASH1L, EGLN3, FGF14, YWHAE, PITPNM2, CHD7, TPR, MARCHF6, TCF12, KTN1, HM13, IFI6, PEX5L, COL22A1, STC1,
TPT1, TNRC6B, ATP5F1B, ZC3H12B, ZNF395, RPL6, SMARCC1, AGBL4, RAB2A, RAD21, UBB, NCOR1, H1-0, DDX17, WDR45B, RPL11, SLCO3A1, NIPSNAP2, RERE, CACNA1D, PGK1, SF3B2, HSP90AA1, ASIC2, KCNMB3
